Silenced gene: PABPC4
Species: Homo sapiens
Database: CM4AI KOLF21J CRISPRi Gene Perturbation Atlas, Harmonizome

Up-regulated genes (223):
LOC112694756, CPSF4L, RAD21L1, FETUB, C6orf118, EXOC1L, XAF1, NOX1, FRMD7, DMRT1, UNC45B, XKRX, TBCB, KRT3, SLC36A2, CAMK2A, LY96, FAM228A, ISL1, ABCA7, TREX2, PMP2, PEAR1, ACAN, KPNA4,
RCAN2, EYA4, ASCL2, NUDT9, GHRL, ROBO4, SPINK9, ZNF99, CHRNA9, LRRC71, CHRNB4, NNAT, NOS2, PKD1L1, LKAAEAR1, TAF10, BTNL8, ASB5, PCDHGB4, MT1A, ADAP1, PHF21A, TRA2B, SLX1B, ALX4,
PCDHGA9, MEIKIN, CNTD1, PHACTR4, CEACAM20, PRKG2, CIROZ, SHOX2, SHBG, TMEM184A, FBXW5, ABHD1, IL21R, ELMOD1, ZCCHC18, THPO, PTGDR, ZNF593OS, S100B, CCR10, CNGA4, EFHB, ACTL10, IFT46, FAM187B,
SWAP70, NPIPA9, INSYN1, PADI2, KCNK4, IL1B, SOX21, MDGA1, GPX2, GOLGA6C, CCL27, OXER1, TRIM55, OR52I2, DBX2, GNAL, KLK5, ZNF830, CYP2J2, C11orf16, CATSPERZ, LMX1B, MOAP1, MICAL2, SPACDR,
FAM222A, CCNA1, KLK4, C1orf53, ERICH4, C1orf87, TMEM238L, LVRN, CLEC4C, BTK, TIGIT, CPLANE2, PRPH2, C1orf232, PNLDC1, SF3A2, LOC124904542, DRICH1, IDI2, SULT4A1, FAM153A, GRK7, GOLGA6D, GIPR, SLCO2B1,
CSDC2, PGAM4, SLC17A3, SPINK1, STRC, ADGRG1, SHISA3, CIST1, SPAG6, NIM1K, C1orf167, CMPK2, RNF227, DNAAF8, KLLN, GSTT2, RLBP1, SDR42E2, RGS11, CHI3L1, KCNF1, TSLIG3A, CYP2F1, FOSB, CC2D2B,
CD300H, APOB, MS4A14, FRG2C, ZNF334, NPAS4, OASL, TSHZ1, AZGP1, LRRC73, CCDC154, CFB, RASL10A, IRF7, PRR4, HADH, NPPA, VSTM2L, PCDHGA7, FCGR2A, SLC36A4, MZT1, DEUP1, ZNF716, SUN3,
LTA, NAPSA, CHADL, CDH22, ZAR1, TBC1D24, NR2F2, TMEM82, PDYN, CRYGN, SPRYD4, MMGT1, FRMPD1, CPXM1, ACSM4, SNTB2, SIAH3, SCNN1B, MRPL20, ASGR2, GRAP, DDX53, CD5, GABRR1, CPNE5,
DUSP10, PLCD4, KCND3, TMEM179, FTO, MORC1, OR8G1, RFX6, PRPH, OTOA, TMEM121, RNASE9, IL10RA, ZC3H11D, WNT8B, SPMIP1, DPF3, TRIM4, OR56A3, ABCC9, CNTF, L3MBTL3, S100A14
